# LJP005 MCF10A 24H-withaferin-a-1.11

Organism: Homo sapiens
Source: Enrichr library LINCS L1000 Chem Pert
Set type: genes differentially expressed after treatment with a drug or compound
Resource: https://clue.io/

Up-regulated or higher (91):
- FGG (fibrinogen gamma chain)
- RGCC (regulator of cell cycle)
- CYP4B1 (cytochrome P450 family 4 subfamily B member 1)
- H2BC5 (H2B clustered histone 5)
- PBX1 (PBX homeobox 1)
- SLC7A7 (solute carrier family 7 member 7)
- QPRT (quinolinate phosphoribosyltransferase)
- PTN (pleiotrophin)
- TRIM2 (tripartite motif containing 2)
- RRAD (RRAD, Ras related glycolysis inhibitor and calcium channel regulator)
- HMOX1 (heme oxygenase 1)
- GAA (alpha glucosidase)
- FGB (fibrinogen beta chain)
- SLC1A1 (solute carrier family 1 member 1)
- TMEM45A (transmembrane protein 45A)
- AOPEP (aminopeptidase O (putative))
- DNAJC6 (DnaJ heat shock protein family (Hsp40) member C6)
- STC1 (stanniocalcin 1)
- CDKN1A (cyclin dependent kinase inhibitor 1A)
- H2AC6 (H2A clustered histone 6)
- MT1X (metallothionein 1X)
- EEF1A2 (eukaryotic translation elongation factor 1 alpha 2)
- AKR1B10 (aldo-keto reductase family 1 member B10)
- WNT5B (Wnt family member 5B)
- FBP1 (fructose-bisphosphatase 1)
- GLRX (glutaredoxin)
- GPC1 (glypican 1)
- TMT1A (thiol methyltransferase 1A)
- FTH1 (ferritin heavy chain 1)
- APOE (apolipoprotein E)
- RARRES1 (retinoic acid receptor responder 1)
- KCNJ16 (potassium inwardly rectifying channel subfamily J member 16)
- KCNMA1 (potassium calcium-activated channel subfamily M alpha 1)
- CES1 (carboxylesterase 1)
- PEG10 (paternally expressed 10)
- AKR1C1 (aldo-keto reductase family 1 member C1)
- UCP2 (uncoupling protein 2)
- COLEC12 (collectin subfamily member 12)
- HTATIP2 (HIV-1 Tat interactive protein 2)
- EPAS1 (endothelial PAS domain protein 1)
- KRT8 (keratin 8)
- CXADR (CXADR cell adhesion molecule)
- RBKS (ribokinase)
- HACD1 (3-hydroxyacyl-CoA dehydratase 1)
- NQO1 (NAD(P)H quinone dehydrogenase 1)
- ABCG2 (ATP binding cassette subfamily G member 2 (JR blood group))
- XIST (X inactive specific transcript)
- PLPP3 (phospholipid phosphatase 3)
- ASS1 (argininosuccinate synthase 1)
- LXN (latexin)
- TXNRD1 (thioredoxin reductase 1)
- ADM (adrenomedullin)
- GSTZ1 (glutathione S-transferase zeta 1)
- FOXO4 (forkhead box O4)
- GATA3 (GATA binding protein 3)
- HOOK2 (hook microtubule tethering protein 2)
- RNF128 (ring finger protein 128)
- GPX2 (glutathione peroxidase 2)
- SQSTM1 (sequestosome 1)
- DST (dystonin)
- S100A7 (S100 calcium binding protein A7)
- NEBL (nebulette)
- CDK19 (cyclin dependent kinase 19)
- CLU (clusterin)
- CCN2 (cellular communication network factor 2)
- GSTA1 (glutathione S-transferase alpha 1)
- ABHD4 (abhydrolase domain containing 4, N-acyl phospholipase B)
- AQP3 (aquaporin 3 (Gill blood group))
- GALC (galactosylceramidase)
- AKR1C2 (aldo-keto reductase family 1 member C2)
- MME (membrane metalloendopeptidase)
- H2BC12 (H2B clustered histone 12)
- EPHX1 (epoxide hydrolase 1)
- MAP1B (microtubule associated protein 1B)
- CTSB (cathepsin B)
- KLHL24 (kelch like family member 24)
- H2BC12L (H2B clustered histone 12 like)
- G6PD (glucose-6-phosphate dehydrogenase)
- H1-2 (H1.2 linker histone, cluster member)
- P4HTM (prolyl 4-hydroxylase, transmembrane)
- SAT1 (spermidine/spermine N1-acetyltransferase 1)
- DSP (desmoplakin)
- ALDOB (aldolase, fructose-bisphosphate B)
- SULT1A1 (sulfotransferase family 1A member 1)
- AKR1C3 (aldo-keto reductase family 1 member C3)
- ANKRD13C-DT (ANKRD13C divergent transcript)
- CCN1 (cellular communication network factor 1)
- LDOC1 (LDOC1 regulator of NFKB signaling)
- SLC2A3 (solute carrier family 2 member 3)
- APOB (apolipoprotein B)
- KYNU (kynureninase)

Down-regulated or lower (46):
- EREG (epiregulin)
- IL1B (interleukin 1 beta)
- INHBA (inhibin subunit beta A)
- STMN1 (stathmin 1)
- RPL10 (ribosomal protein L10)
- LBR (lamin B receptor)
- SCGB1D2 (secretoglobin family 1D member 2)
- ATP1B1 (ATPase Na+/K+ transporting subunit beta 1)
- HMGCS1 (3-hydroxy-3-methylglutaryl-CoA synthase 1)
- DBF4 (DBF4-CDC7 kinase regulatory subunit)
- OAT (ornithine aminotransferase)
- SRSF1 (serine and arginine rich splicing factor 1)
- PLAT (plasminogen activator, tissue type)
- QDPR (quinoid dihydropteridine reductase)
- SFRP4 (secreted frizzled related protein 4)
- HS3ST1 (heparan sulfate-glucosamine 3-sulfotransferase 1)
- BLMH (bleomycin hydrolase)
- ASCL1 (achaete-scute family bHLH transcription factor 1)
- CREB1 (cAMP responsive element binding protein 1)
- RFC2 (replication factor C subunit 2)
- PPIF (peptidylprolyl isomerase F)
- CDC45 (cell division cycle 45)
- DLD (dihydrolipoamide dehydrogenase)
- ZNF22 (zinc finger protein 22)
- PBK (PDZ binding kinase)
- PUS7 (pseudouridine synthase 7)
- ASNS (asparagine synthetase (glutamine-hydrolyzing))
- LAMB1 (laminin subunit beta 1)
- ITGA6 (integrin subunit alpha 6)
- FIS1 (fission, mitochondrial 1)
- CCNA2 (cyclin A2)
- CDK1 (cyclin dependent kinase 1)
- CCND2 (cyclin D2)
- RFC3 (replication factor C subunit 3)
- ACSL3 (acyl-CoA synthetase long chain family member 3)
- BCL2A1 (BCL2 related protein A1)
- SPON1 (spondin 1)
- TOP2A (DNA topoisomerase II alpha)
- G0S2 (G0/G1 switch 2)
- PSAT1 (phosphoserine aminotransferase 1)
- DNM1L (dynamin 1L)
- IGFBP2 (insulin like growth factor binding protein 2)
- CYP51A1 (cytochrome P450 family 51 subfamily A member 1)
- CDCA4 (cell division cycle associated 4)
- ENO1 (enolase 1)
- COPS8 (COP9 signalosome subunit 8)
